Set: CRCGN015_HEPG2_48H:J07
Species: Homo sapiens
Database: Harmonizome dataset Carcinogenome Chemical Perturbation Carcinogenicity Signatures
Description: ethinyl estradiol 99.3 um perturbation at 48 h in HEPG2 (Carcinogenome)
Set type: small molecule perturbation
Association: gene-small molecule perturbation associations by differential expression of gene following small molecule perturbation
Measurement: gene expression by L1000 assay

Increased expression (31):
EDN1 CRELD2 CDPF1 P4HA2 DNMT3A NUCB2 ESM1 TUBB6 MAPKBP1 GBP1 STK10 H2BC5 SERPINH1 JAK1 DERL2 ANGPT2 MSN UBE2L6 H2BC12 BLCAP TRIM5 CEMIP2 GRB10 TXNDC15 BIRC3
ATP6V0E1 CEBPD H2BC21 GADD45B H2AC6 C1QB

Decreased expression (65):
- SLC5A6 (solute carrier family 5 member 6)
- RPA3 (replication protein A3)
- TM9SF3 (transmembrane 9 superfamily member 3)
- CCNB1 (cyclin B1)
- PROM1 (prominin 1)
- NUDT1 (nudix hydrolase 1)
- UBE2S (ubiquitin conjugating enzyme E2 S)
- CDCA4 (cell division cycle associated 4)
- DCK (deoxycytidine kinase)
- SLC66A2 (solute carrier family 66 member 2)
- INTS15 (integrator complex subunit 15)
- APOA2 (apolipoprotein A2)
- SCCPDH (saccharopine dehydrogenase (putative))
- NT5DC2 (5'-nucleotidase domain containing 2)
- DMTN (dematin actin binding protein)
- H2AX (H2A.X variant histone)
- RFC3 (replication factor C subunit 3)
- MAD2L1 (mitotic arrest deficient 2 like 1)
- S100P (S100 calcium binding protein P)
- INTS9 (integrator complex subunit 9)
- HBQ1 (hemoglobin subunit theta 1)
- ADI1 (acireductone dioxygenase 1)
- ABL1 (ABL proto-oncogene 1, non-receptor tyrosine kinase)
- AHCY (adenosylhomocysteinase)
- RHOB (ras homolog family member B)
- TUBG1 (tubulin gamma 1)
- CCNE1 (cyclin E1)
- COXFA4 (cytochrome c oxidase associated subunit FA4)
- ALDH7A1 (aldehyde dehydrogenase 7 family member A1)
- RPS5 (ribosomal protein S5)
- NCAPG2 (non-SMC condensin II complex subunit G2)
- CASP3 (caspase 3)
- DNASE1L3 (deoxyribonuclease 1L3)
- PHYH (phytanoyl-CoA 2-hydroxylase)
- TOR3A (torsin family 3 member A)
- PUF60 (poly(U) binding splicing factor 60)
- ANKRD44 (ankyrin repeat domain 44)
- COX5A (cytochrome c oxidase subunit 5A)
- SLC68A1 (solute carrier family 68 member 1)
- AIMP2 (aminoacyl tRNA synthetase complex interacting multifunctional protein 2)
- CCNA2 (cyclin A2)
- MCM6 (minichromosome maintenance complex component 6)
- COX5B (cytochrome c oxidase subunit 5B)
- GINS2 (GINS complex subunit 2)
- PBK (PDZ binding kinase)
- ZNF12 (zinc finger protein 12)
- TRAT1 (T cell receptor associated transmembrane adaptor 1)
- ETFB (electron transfer flavoprotein subunit beta)
- ASF1B (anti-silencing function 1B histone chaperone)
- RPL38 (ribosomal protein L38)
- THEM6 (thioesterase superfamily member 6)
- SPIB (Spi-B transcription factor)
- NDUFS5 (NADH:ubiquinone oxidoreductase subunit S5)
- ATP6V0E2 (ATPase H+ transporting V0 subunit e2)
- SLC25A3 (solute carrier family 25 member 3)
- CYP27A1 (cytochrome P450 family 27 subfamily A member 1)
- CALM2 (calmodulin 2)
- PRC1 (protein regulator of cytokinesis 1)
- SLC30A10 (solute carrier family 30 member 10)
- ZDHHC4 (zDHHC palmitoyltransferase 4)
- HADH (hydroxyacyl-CoA dehydrogenase)
- TRIP13 (thyroid hormone receptor interactor 13)
- CDC45 (cell division cycle 45)
- UQCRH (ubiquinol-cytochrome c reductase hinge protein)
- MCF2L (MCF.2 cell line derived transforming sequence like)
